CPC015 A375 6H-ticlopidine hydrochloride-10.0
Homo sapiens, Enrichr library LINCS L1000 Chem Pert

Set type: genes differentially expressed after treatment with a drug or compound
Resource: https://clue.io/

Up-regulated or higher (41):
ACVR1B, ADAMTS8, ALDH1L1, AOX1, APEH, ASRGL1, ATN1, COQ8B, CTRB2, DMWD, DNMT1, ELAVL1, GAPDH, GCLC, HTR3A, HUNK, HUS1, IDUA, IL6ST, ITGA2B, ITGA4, ITPR1, JMJD7, KCNK7, KIF15,
KRIT1, KRT31, LHCGR, LMX1B, NFYA, NPM1, NRG1, PRLR, SFRP1, SLC25A46, TBC1D1, TEX10, TM9SF1, ZKSCAN5, ZNF365, ZNF768

Down-regulated or lower (51):
- ADRB3 (adrenoceptor beta 3)
- ANKRA2 (ankyrin repeat family A member 2)
- APRT (adenine phosphoribosyltransferase)
- ARL3 (ARF like GTPase 3)
- ASPH (aspartate beta-hydroxylase)
- BBIP1 (BBSome interacting protein 1)
- BBS4 (Bardet-Biedl syndrome 4)
- BCL7A (BAF chromatin remodeling complex subunit BCL7A)
- CASP1 (caspase 1)
- CCDC59 (coiled-coil domain containing 59)
- CCL4 (C-C motif chemokine ligand 4)
- CDK10 (cyclin dependent kinase 10)
- CEBPE (CCAAT enhancer binding protein epsilon)
- CEP57 (centrosomal protein 57)
- CHPF2 (chondroitin polymerizing factor 2)
- CIB2 (calcium and integrin binding family member 2)
- CPNE6 (copine 6)
- DIMT1 (DIM1 rRNA methyltransferase and ribosome maturation factor)
- DPT (dermatopontin)
- ECEL1 (endothelin converting enzyme like 1)
- ETV5 (ETS variant transcription factor 5)
- FAM168A (family with sequence similarity 168 member A)
- FDPS (farnesyl diphosphate synthase)
- FOXG1 (forkhead box G1)
- GATA3 (GATA binding protein 3)
- GATD3 (glutamine amidotransferase class 1 domain containing 3)
- GPX1 (glutathione peroxidase 1)
- GUCY1B1 (guanylate cyclase 1 soluble subunit beta 1)
- HLA-DMA (major histocompatibility complex, class II, DM alpha)
- KANSL1L (KAT8 regulatory NSL complex subunit 1 like)
- POLR1HASP (POLR1H antisense, pseudogene)
- PRKAR1A (protein kinase cAMP-dependent type I regulatory subunit alpha)
- RC3H2 (ring finger and CCCH-type domains 2)
- SEC22B (SEC22 homolog B, vesicle trafficking protein)
- TJP1 (tight junction protein 1)
- USP22 (ubiquitin specific peptidase 22)
- ZNF783 (zinc finger protein 783)
- ZNF787 (zinc finger protein 787)
- ZNF79 (zinc finger protein 79)
- ZNF839 (zinc finger protein 839)
- ZNHIT1 (zinc finger HIT-type containing 1)
- ZNHIT2 (zinc finger HIT-type containing 2)
- ZNHIT3 (zinc finger HIT-type containing 3)
- ZNHIT6 (zinc finger HIT-type containing 6)
- ZP2 (zona pellucida glycoprotein 2)
- ZPBP (zona pellucida binding protein)
- ZRSR2 (zinc finger CCCH-type, RNA binding motif and serine/arginine rich 2)
- ZSCAN12 (zinc finger and SCAN domain containing 12)
- ZSCAN16 (zinc finger and SCAN domain containing 16)
- ZYX (zyxin)
- ZZEF1 (zinc finger ZZ-type and EF-hand domain containing 1)
